Gene set: BRD-K28472865
Species: Homo sapiens
Database: Harmonizome dataset LINCS L1000 CMAP Chemical Perturbation Consensus Signatures
Set type: small molecule perturbation
Association: gene-small molecule associations by differential expression of gene following small molecule perturbation
Measurement: gene expression by L1000 assay

Increased expression (249):
ITM2C, SRPK3, KREMEN2, EMILIN1, HIF3A, EIF3I, CNR2, SOSTDC1, NDUFS3, DIDO1, NECAP2, PSMA7, TAF12, GRIN2C, DHX35, PSMD1, PRODH, PRDM12, SECTM1, FXYD1, CAPZB, KCNH2, ACTR5, ZNF507, ARL3,
PPP6R3, CXCR5, FAU, HAUS5, GID8, TPX2, GTF2A1, USP13, ADRM1, BCL2L10, CFAP20, ABT1, MIS18A, PDCD5, DDOST, CWF19L1, ATP5F1B, PKMYT1, SNRNP25, RAC2, KCNN3, SNRNP40, CYP2J2, CALB2, SLC7A4,
UNC5B, SDS, NCR3, INHBC, VAMP5, AAAS, NCAPD2, NDUFB8, UCKL1, C1orf35, ADAMTS13, MCM10, SIRT6, FKBP15, ART1, DGKG, HOXC11, LLGL2, MAGOH, BEST2, IK, EPB41, MYOG, DPF3, NDUFA7,
OGFR, DDX49, SLC27A5, SULT4A1, GALR3, VSTM4, CDC6, GRHPR, CPLANE2, POLR2C, H1-4, DLX2, PDE6A, INA, MED9, FAM90A1, SNAP29, CSH1, MAPK14, SLC2A4RG, RPS20, GALNS, UBA52, GCK, ARHGAP25,
ZFP36L2, NAALADL1, CYP27A1, DRD5, GAL, HIVEP3, KHK, PSMD3, IGFALS, CD300C, LDB1, GPR88, HDHD5, MRPL40, ILK, NOC2L, RNF114, EDF1, IFNA4, ANGPT4, DOP1B, HMX1, ISOC2, P4HB, DBP,
RGS19, MYCBP, H2AC13, GS1-600G8.3, COL9A3, NDN, H2BC9, TRNAU1AP, CDC123, AGPAT1, OTUB1, MVB12B, IFNA14, S100B, GDF9, COX6A2, GH2, HOXA4, MKI67, RAD51C, PDK2, SEC14L5, ECE2, IFIT1, DOC2B,
GUCA2B, DNAH6, CENPA, HLA-DOA, RAB5C, SIRT4, TYW1, CD99, GUK1, GNRHR, A1CF, MAP7D3, DHTKD1, NEU3, AVPR2, SARDH, TMEM14A, HSPB1, IFNA10, CA7, ADTRP, MMP11, CDK5, F10, CAMK2G,
ADISSP, TEDC2, H1-2, GNAO1, TMPO, C19orf53, PACC1, PON1, GUCA2A, CCR4, PKD1, ZNHIT1, IFNA17, PLSCR1, FKBPL, CNTNAP1, NTRK1, CRELD1, ACHE, UBE2S, EDN3, GYPC, SIT1, TPD52L2, CTDP1,
PSMB2, GAD2, PSPN, PSMB3, PPP2R5D, IFNA7, ETHE1, PNMA8A, RTF2, AK2, SZRD1, DDX27, ATP5IF1, SMU1, TSHB, TTC1, SNRPA, TMEM143, TK1, PSTPIP1, MYO1C, AAMP, CCND3, NTF3, UPF1,
RFC2, ABCB11, DHFR, ARPC1A, RPA2, IGFBP3, MAST1, DHX16, EIF2B3, ARMC7, SERPING1, CCNP, HAAO, RDH16, AP3B1, IMPDH1, NXPH4, RBMS1, MRPL35, MYH3, DLEC1, GLT8D2, CCDC15, SSB

Decreased expression (271):
TRIB1, BAZ2B, SOS2, GOLPH3, AGFG1, SUPT7L, MAP4K3, SULT1C2, ENTPD4, RDH11, PTBP2, HIF1A, FZD3, ALG13, RASAL2, SMS, QKI, SGPL1, PRPS2, IPCEF1, AREL1, ADO, ENC1, SEH1L, DENR,
E2F3, LY75, GPRC5B, IRS1, CREB5, SHLD2, NRIP1, FOXN3, SLC30A9, KLHL2, BICD1, SGSM2, C1orf56, GFPT2, NUDT4, KATNBL1, USP32P2, BAG5, BHLHE40, ATMIN, EIF4E, RHOQ, TNFRSF9, KCNK1, PKD2,
PPP4R1, CXCL2, ZNF112, LAMC2, PANK2, TTC9, SP2, RTRAF, ARID5B, STX6, AP5M1, EOGT, CEP68, MAP2, DNM1L, DUSP4, MAP3K4, ABCA5, KHDRBS3, NEDD9, TM4SF1, NAMPT, GOLT1B, RGS17, PHLDA2,
TTC19, DPYSL2, VAPA, MAPK1IP1L, ATP8A1, MTMR2, IFRD1, GEMIN8, ZNF443, ETAA1, SLC4A7, PPM1B, SLC19A2, NOTCH2NLA, ZNF37BP, GSDME, BMAL2, BACH1, MGAT2, SMAD2, CD55, DNAJB12, MARCHF6, IL15, STS,
LINC01565, IER3, FAM3C, TMX1, UBXN2B, ATRX, HKDC1, ZNF318, USP46, SLC25A16, HOMER1, MAP4K5, PPP3CC, RAB5A, NCF2, SAV1, CHM, LIN7A, LYPD1, SLC12A8, DDRGK1, OXCT1, WWP1, SHC3, LIF,
SLC38A6, GRK4, TAOK1, LZTS3, SLC37A1, TIMM9, BMAL1, TMPRSS2, TMX4, IQSEC1, TASP1, IBTK, RCOR3, CCN2, QPCT, MARCKS, RMND5B, TOPBP1, PIEZO2, IRAK1, DAAM1, DRC8, BBIP1, PCNX4, ADAMTS5,
TOGARAM1, FOSL2, CYP51A1, LCMT2, DPYSL3, NFATC2IP, RABGAP1L, RUFY2, PANK3, SMAD3, MSANTD2, NEAT1, YIPF4, KYNU, OTUD4, NAB1, ODR4, ZNF208, ZFYVE26, SINHCAF, SMC1A, NOVA1, KLHL3, ALDH7A1, FAM131B,
NEIL1, G3BP1, MNT, AHI1, TANC2, VCPKMT, VEGFA, TMEM50A, SIRT1, AACS, TCHH, RGS7, PRRC2C, DUSP5, NCBP3, APPL1, PHF11, TRAPPC2, RB1CC1, MAP3K8, HPRT1, TUBB2B, EXD2, CRTAP, SYT17,
MTMR3, SLC7A11, ARF6, PHLPP1, EIF1AX, HDAC4, POLI, ZNF813, CAPRIN2, PRDM5, GID4, VLDLR, AP1G2, MED14, USP7, GDAP2, CCL15, TMEM184C, CDC73, PARG, MTMR9, TECPR2, ACBD3, ATP11B, MLH3,
SC5D, TMEM106B, VPS13C, ANGEL2, TARS1, SMARCA4, KRAS, IDH3G, PHLDA1, PNPLA4, SLC67A1, CRIM1, ANKRD1, SLC7A1, RNF220, HNRNPDL, METTL18, SNX24, MAP3K9, STK38L, UBE2D1, SKI, ARAP3, TRPC1, CAMSAP2,
CTNNA2, CILK1, BACE2, RDH14, JRKL, L2HGDH, ARHGEF12, CCNB1IP1, HMGN4, C5orf22, APPBP2, ZNF334, BHLHE41, RBM47, PGM3, PELI2, NUP210, PIK3C2A, PTPRA, MOCS1, TSEN2
